Organism: Homo sapiens
Source: Harmonizome dataset CM4AI KOLF21J CRISPRi Gene Perturbation Atlas
Set type: gene perturbation
Association: gene-gene perturbation associations by differential expression of gene A following perturbation of gene B
Measurement: gene expression by RNA-seq

Increased expression (228):
FTCD, LEP, FGF6, SMCO1, SMCO2, SCIN, INSRR, NPFF, ELL3, PRDM8, MYOG, KCNIP3, KCNE1, NHLRC4, NUDT18, LONRF2, NPIPA5, IAPP, C1QL4, FXYD2, PITX2, MAGEC3, MMP12, IFITM10, PPP1R3D,
PPP1R3E, RSPO3, TEX35, TEX36, FAM131C, KCNK15, GPRC5A, ASCL3, ASCL2, AOC1, GGN, FMR1NB, MEIOB, SOX30, TMEM215, RTN4RL1, ELF5, FAM180B, IYD, MPEG1, PTPRH, RAI2, CYP2E1, BTC, NXPE1,
CARD18, NR1H4, CRYAB, CD274, NTRK2, SLC22A14, NYAP2, NOTO, ARHGDIG, DNAJC5G, CRB1, TMEM151A, ECEL1, ALPK2, KCNRG, LYNX1, C12orf71, SUSD2, BIRC3, SIX2, SHISA7, TACSTD2, CBLN2, ADTRP, DUSP10,
AMBP, GAPDHS, ASPA, TNFSF13, MFAP4, FCRL5, SPNS2, PMP2, TAT, CIROZ, PCDHGA1, TNNI3K, SLC47A2, OAZ3, WFDC1, PROP1, CDHR4, CXCR6, HCRT, RGS11, SHOX2, ZNF524, DNAJB13, RGCC, MT3,
FBXO40, ZNF831, C8orf90, RIN1, LGALS12, CSF1R, IDI2, CIMAP1B, INSYN1, MATCAP2, H3-5, ELFN2, ITGA10, SERPINI2, ILDR2, CFAP47, FNDC9, GAL3ST2, STAB1, SLITRK6, MYH7, EPO, PAG1, PKD2L1, CARD6,
VMAC, PRAM1, ECM1, ANKRD62, NTSR1, PDCD6, TBC1D3L, SMIM22, CLDN16, STAB2, PRAP1, TRPM8, C1orf74, FGFBP1, LCP2, SPTBN5, VHLL, ARL14EPL, MORC1, TRPM1, NGF, VSIG1, POTEE, ABCC11, SLC22A4,
CYP1B1, OPRM1, TNS1-AS1, C19orf73, C1QTNF1, GNRHR, FCHO1, KRTAP5-11, ELAC1, PALM3, ANKRD13A, USP6, MGST1, ZDHHC23, TRPC4AP, WIF1, CHERP, P2RX7, DDB2, TMPPE, NANOS3, NUP205, AUP1, FBRS, TMEM52,
CD7, MCHR1, B3GNT8, SLFN13, EFEMP1, SMAGP, HSP90AB1, MRPL34, PLN, PCDHGA5, RPL26, GCNT7, OIP5, ALS2CL, UQCRFS1, SLCO5A1, ATP6V1A, EXOG, HSPE1, APIP, ZNF740, CMAS, GARRE1, SPRYD4, FBXO5,
SHMT2, LHFPL1, BRD1, ZNF43, MBNL2, ACOT11, CHD1L, APOLD1, IZUMO2, NKAP, AFG1L, NBPF9, ZNF296, KCNMB4, PPIF, RPS3A, AGAP4, RPL36AL, KLHDC8B, PPIC, BDH2, LHFPL5, EIF3B, RPL7A, PLA2G4C,
ZNF671, STRN3, CCDC136

Decreased expression (121):
- MEDAG (mesenteric estrogen dependent adipogenesis)
- MAFA (MAF bZIP transcription factor A)
- KBTBD11 (kelch repeat and BTB domain containing 11)
- PPP1R3C (protein phosphatase 1 regulatory subunit 3C)
- GBA1 (glucosylceramidase beta 1)
- FGF16 (fibroblast growth factor 16)
- C6orf52 (chromosome 6 open reading frame 52)
- CELA2B (chymotrypsin like elastase 2B)
- IQCJ (IQ motif containing J)
- PKD1L1 (polycystin 1 like 1, transient receptor potential channel interacting)
- H4C2 (H4 clustered histone 2)
- ATP8B4 (ATPase phospholipid transporting 8B4 (putative))
- BRICD5 (BRICHOS domain containing 5)
- SYTL5 (synaptotagmin like 5)
- CCDC163 (CCDC163 homolog)
- LCA5L (lebercilin LCA5 like)
- SOST (sclerostin)
- TCEAL5 (transcription elongation factor A like 5)
- REM2 (RRAD and GEM like GTPase 2)
- TMEM213 (transmembrane protein 213)
- ATOH1 (atonal bHLH transcription factor 1)
- AGBL4 (AGBL carboxypeptidase 4)
- GPR162 (G protein-coupled receptor 162)
- TMEM196 (transmembrane protein 196)
- OAS3 (2'-5'-oligoadenylate synthetase 3)
- AGT (angiotensinogen)
- CFAP299 (cilia and flagella associated protein 299)
- ACP4 (acid phosphatase 4)
- UBXN11 (UBX domain protein 11)
- MAG (myelin associated glycoprotein)
- BCL3 (BCL3 transcription coactivator)
- ZC3H11C (zinc finger CCCH-type containing 11C)
- MAP10 (microtubule associated protein 10)
- RBM46 (RNA binding motif protein 46)
- KCNF1 (potassium voltage-gated channel modifier subfamily F member 1)
- MBOAT4 (membrane bound ghrelin O-acyltransferase MBOAT4)
- TMEM74B (transmembrane protein 74B)
- MYT1L (myelin transcription factor 1 like)
- DEFB131B (defensin beta 131B)
- KCNJ13 (potassium inwardly rectifying channel subfamily J member 13)
- KLF9 (KLF transcription factor 9)
- ABTB1 (ankyrin repeat and BTB domain containing 1)
- TEX264 (testis expressed 264, ER-phagy receptor)
- HMGN1 (high mobility group nucleosome binding domain 1)
- PNMA8A (PNMA family member 8A)
- ZNF487 (zinc finger protein 487)
- TMEM144 (transmembrane protein 144)
- ODAD4 (outer dynein arm docking complex subunit 4)
- C21orf58 (chromosome 21 open reading frame 58)
- ATOSA (atos homolog A)
- SEC14L6 (SEC14 like lipid binding 6)
- PSEN2 (presenilin 2)
- NSD1 (nuclear receptor binding SET domain protein 1)
- BOD1L1 (biorientation of chromosomes in cell division 1 like 1)
- DIP2A (DIP2 acetate--CoA ligase A)
- CCDC196 (coiled-coil domain containing 196)
- KCTD18 (potassium channel tetramerization domain containing 18)
- C2CD4C (C2 calcium dependent domain containing 4C)
- NLRP12 (NLR family pyrin domain containing 12)
- BBS10 (Bardet-Biedl syndrome 10)
- ZDBF2 (zinc finger DBF-type containing 2)
- RASIP1 (Ras interacting protein 1)
- ELN (elastin)
- PFKM (phosphofructokinase, muscle)
- CD163L1 (CD163 molecule like 1)
- MCOLN3 (mucolipin TRP cation channel 3)
- TFAM (transcription factor A, mitochondrial)
- PDE6B (phosphodiesterase 6B)
- RRAGB (Ras related GTP binding B)
- RAP1GAP2 (RAP1 GTPase activating protein 2)
- HENMT1 (HEN methyltransferase 1)
- DUSP7 (dual specificity phosphatase 7)
- EIF4H (eukaryotic translation initiation factor 4H)
- SPAG9 (sperm associated antigen 9)
- SDC3 (syndecan 3)
- TFCP2 (transcription factor CP2)
- LDLR (low density lipoprotein receptor)
- CACNB1 (calcium voltage-gated channel auxiliary subunit beta 1)
- TJP3 (tight junction protein 3)
- NFX1 (nuclear transcription factor, X-box binding 1)
- KHDRBS1 (KH RNA binding domain containing, signal transduction associated 1)
- POLR2L (RNA polymerase II, I and III subunit L)
- ATF7IP (activating transcription factor 7 interacting protein)
- PGAP6 (post-GPI attachment to proteins 6)
- ELOVL2 (ELOVL fatty acid elongase 2)
- PLEKHA2 (pleckstrin homology domain containing A2)
- FBXL4 (F-box and leucine rich repeat protein 4)
- HS1BP3 (HCLS1 binding protein 3)
- MAP1A (microtubule associated protein 1A)
- CD82 (CD82 molecule)
- CYP20A1 (cytochrome P450 family 20 subfamily A member 1)
- FAM20B (FAM20B glycosaminoglycan xylosylkinase)
- ARFGAP3 (ARF GTPase activating protein 3)
- HSF2BP (heat shock transcription factor 2 binding protein)
- RIMS1 (regulating synaptic membrane exocytosis 1)
- PRR13 (proline rich 13)
- IL6R (interleukin 6 receptor)
- ENO3 (enolase 3)
- HMOX1 (heme oxygenase 1)
- DYNLT2 (dynein light chain Tctex-type 2)
- RFX1 (regulatory factor X1)
- RAB30 (RAB30, member RAS oncogene family)
- SAXO6 (stabilizer of axonemal microtubules 6)
- PCDH11X (protocadherin 11 X-linked)
- ORAI1 (ORAI calcium release-activated calcium modulator 1)
- KIF23 (kinesin family member 23)
- ALG10 (ALG10 alpha-1,2-glucosyltransferase)
- FBXL16 (F-box and leucine rich repeat protein 16)
- IL6ST-DT (IL6ST divergent transcript)
- ADAMTS17 (ADAM metallopeptidase with thrombospondin type 1 motif 17)
- MCMDC2 (minichromosome maintenance domain containing 2)
- NAF1 (nuclear assembly factor 1 ribonucleoprotein)
- PGAP1 (post-GPI attachment to proteins inositol deacylase 1)
- ZDHHC12 (zDHHC palmitoyltransferase 12)
- XRCC1 (X-ray repair cross complementing 1)
- MTUS2 (microtubule associated scaffold protein 2)
- ACAA1 (acetyl-CoA acyltransferase 1)
- ZNF507 (zinc finger protein 507)
- ZNF34 (zinc finger protein 34)
- GADD45A (growth arrest and DNA damage inducible alpha)
- THAP11 (THAP domain containing 11)

Set: SSC4D
scavenger receptor cysteine rich family member with 4 domains (NCBI Entrez Gene Database, 136853)
